Gene list: CPC008 HT29 6H-vu0365114-2-10.0
Species: Homo sapiens
Database: Enrichr library LINCS L1000 Chem Pert
Set type: genes differentially expressed after treatment with a drug or compound
Resource: https://clue.io/

Up-regulated or higher (121):
SZRD1, KIF2C, H3C11, AZGP1P1, IL6ST, ASIC2, BGN, JPT2, CHD8, ACSBG1, BIN1, CALM1, NFATC3, CCL5, HEBP1, OR2S2, CCDC106, ASB4, ASXL2, APBB2, AP1M2, IKBKB, UBE2J1, ETHE1, EEF1D,
RAC2, ACAA2, DCAF6, RBMX, ATP6V1C1, CDC14B, AHSA1, CACNG5, B3GALT1, FGF5, CRNN, CCL18, AIMP2, LCOR, EHMT1, DNAJC22, ARHGAP28, CSNK1G1, ANGPTL2, DPM2, DKK3, EPB41L2, DSG2, DNAI2, FAM149B1,
ACSF2, ATG9A, PPIL2, APOE, CHST3, KYAT3, EPHA3, ATRAID, BATF, NAXD, EIF2B3, RBM48, CAPZA2, CLN8, ADM, POP4, GTSE1, HAGH, EGFR, CCHCR1, VAV3, TSPAN3, DDB1, BCLAF1, CMKLR1,
SLC35F6, RFC5, CREB3L1, TCERG1, ABCA5, COL19A1, CACNG4, TMEM230, PIGB, CENPS, FDFT1, HLTF, CEP83, BLTP1, CCR9, HNRNPAB, CREB1, HOMER2, P4HTM, HCN2, DEPDC5, MROH9, ATXN2L, APMAP, HLA-DRA,
CDHR1, SH3BP5, ERLIN1, COL1A1, HLF, DPH2, CDC40, DNASE1L1, HNF4G, ACTL8, PGRMC1, BAP1, ZNF586, CHRNA4, AKR1B1, CERS4, ENPP1, DOC2B, BTG3, EBAG9, BLVRB

Down-regulated or lower (49):
ANK2 APRT ARID4B ARL6IP4 AURKA BCAR3 BEX4 BRAP CASKIN2 CLCNKB COX7A2 COX7B CTTN CYP2A7P1 DR1 EHD2 EIF5A GFPT1 IFRD1 IGF1R IL16 IL27RA IMPDH1 KAZN KCNQ2
L1CAM LHFPL6 LILRB3 LIN7A LOX MAPKAPK2 NAV2 NEU2 NFX1 NOS3 NUS1P3 OGT PAH PIGF PLSCR2 PPFIBP2 PPIA PROS1 QTGAL RECK TG TGM1 TM4SF1 TP53BP1
